NUF2
Homo sapiens, Harmonizome dataset CM4AI KOLF21J CRISPRi Gene Perturbation Atlas

NUF2, NDC80 kinetochore complex component. This gene encodes a protein that is highly similar to yeast Nuf2, a component of a conserved protein complex associated with the centromere. Yeast Nuf2 disappears from the centromere during meiotic prophase when centromeres lose their connection to the spindle pole body, and plays a regulatory role in chromosome segregation. The encoded protein is found to be associated with centromeres of mitotic HeLa cells, which suggests that this protein is a functional homolog of yeast Nuf2. Alternatively spliced transcript variants that encode the same protein have been described. [provided by RefSeq, Jul 2008] (NCBI Entrez Gene Database, 83540)

Set type: gene perturbation
Association: gene-gene perturbation associations by differential expression of gene A following perturbation of gene B
Measurement: gene expression by RNA-seq

Increased expression (254):
TJP3, ARHGAP33, SYNM, SYNDIG1L, TLR2, NTF3, XKR9, SLC67A2, RABL2A, ZBTB12, ENPP2, CD248, ATP8B3, SNX11, P2RX5, ARID5B, C16orf54, TSBP1, ACVR1C, RIMBP2, TRPC3, SH2D5, CCDC60, CYSRT1, DUSP10,
RXFP1, SOX10, TPH2, RAB9B, ALOX15, PTGES, CXXC4, CD160, DACH1, WNT3A, CYB561D2, TTC39A, TMEM184A, COLGALT2, CCL2, BHLHE40, RGPD8, KIAA2012, PRR29, FAM229A, ASNS, MAGED4, SHF, YJEFN3, MMP23B,
SPON2, CFAP57, LMO2, DDR2, SLC16A6, FGF4, NOL4, TNC, ZNF233, FHL5, TNFAIP2, TP53TG5, BST1, DPY19L2, AANAT, PNLIPRP2, ZNF222, APOBEC3G, KLB, TRIM34, GCK, GC, CHST3, GATA4, EFNB1,
PTH1R, CIMAP2, MAP2K5-DT, LINC02560, INSYN1, CFAP141, CFAP77, INKA1, SPACA9, FHIP2B, FYB1, PSPN, SLC22A1, MROH5, RNF186, MBNL3, MYT1L, GTF2IRD2B, CFAP70, SOX6, SRMS, ZNF17, ZNF16, FGF22, PARP9,
FGD2, IZUMO1, LIPI, CCDC42, CSF1, HAL, ZFP3, ESR1, SMIM10L2A, CATSPERG, FAM78A, GIN1, TUBA3E, KLHL31, AJUBA, RBP5, KRTAP5-11, TREH, HUS1B, TNFRSF25, CYS1, CCDC22, EMP1, ENTPD3, PHF7,
CCDC183, MUC12, LYL1, C11orf16, MIEF2, JAK3, PLSCR2, ARHGAP20, NIM1K, RFX5, TTLL11, RGS19, NXNL2, HDAC10, GP6, ARR3, EVA1B, PCDH17, TIPE1, CCDC73, ZNF497, MYH7B, LOXHD1, SLC25A30, KCTD12,
TSPAN16, ARHGAP40, SHANK1, PDE11A, LIF, SLC17A7, NCR1, UBXN10, KLHDC8A, CER1, RMDN2, ZEB1, MLIP, LRP2BP, FBXL22, MDGA2, PTH2R, IL9R, CFAP61, EPHA8, RAB33A, PEX11A, ICAM5, BATF2, ZXDB,
ABCA13, FBLL1, ZNF829, NUTM2E, POU3F2, TSACC, AGBL2, SEMA7A, SYTL3, MSANTD1, KCNJ10, SCN3B, JPH2, IL17D, RAB3IL1, ZNF671, WNT9A, CCDC158, GAL3ST2, JMJD4, C22orf23, FNDC5, C22orf15, CRELD1, MAFF,
MED8, PHOSPHO2, KRTAP13-4, ST18, RAI1, GABRG1, RND1, GAL3ST3, LHX8, AARS2, CABYR, IL1RAPL2, RB1CC1, KITLG, AGPAT3, HAS3, SIRT7, CCDC92, THNSL1, ARHGEF37, MOGS, AMIGO2, TEN1, ADSS1, CORO2B,
RTL6, SVBP, PRADC1, KCNB1, JADE3, COL23A1, LRMDA, CFD, C16orf46, ZBTB48, ZNF614, TMC1, P2RX4, L1CAM, UEVLD, DDRGK1, MORC2, TNFRSF10C, UPRT, MED26, UBP1, EXO1, ZDHHC20, HADHB, SINHCAF,
SNX12, PPP2R5C, CCNY, SEMA3F

Decreased expression (122):
- SLC50A1 (solute carrier family 50 member 1)
- PTPN6 (protein tyrosine phosphatase non-receptor type 6)
- FAHD2B (fumarylacetoacetate hydrolase domain containing 2B)
- NOTCH2NLC (notch 2 N-terminal like C)
- SEC14L2 (SEC14 like lipid binding 2)
- ENC1 (ectodermal-neural cortex 1)
- ZNF428 (zinc finger protein 428)
- CMTM3 (CKLF like MARVEL transmembrane domain containing 3)
- FAM20A (FAM20A golgi associated secretory pathway pseudokinase)
- POMT1 (protein O-mannosyltransferase 1)
- OCEL1 (occludin/ELL domain containing 1)
- ZNF502 (zinc finger protein 502)
- SLC25A46 (solute carrier family 25 member 46)
- CCDC142 (coiled-coil domain containing 142)
- REPS2 (RALBP1 associated Eps domain containing 2)
- ZNF319 (zinc finger protein 319)
- GMIP (GEM interacting protein)
- ZC2HC1C (zinc finger C2HC-type containing 1C)
- METTL18 (methyltransferase 18, RPL3 N3(tau)-histidine)
- NBEAL2 (neurobeachin like 2)
- NT5M (5',3'-nucleotidase, mitochondrial)
- SERF1B (small EDRK-rich factor 1B)
- LRCH4 (leucine rich repeats and calponin homology domain containing 4)
- ZBTB6 (zinc finger and BTB domain containing 6)
- CARD10 (caspase recruitment domain family member 10)
- ODAD2 (outer dynein arm docking complex subunit 2)
- KICS2 (KICSTOR subunit 2)
- PLAAT1 (phospholipase A and acyltransferase 1)
- SEPTIN1 (septin 1)
- CFAP251 (cilia and flagella associated protein 251)
- CNIH2 (cornichon family AMPA receptor auxiliary protein 2)
- PM20D2 (peptidase M20 domain containing 2)
- PPM1F (protein phosphatase, Mg2+/Mn2+ dependent 1F)
- FAH (fumarylacetoacetate hydrolase)
- PRRG2 (proline rich and Gla domain 2)
- FAM124B (family with sequence similarity 124 member B)
- LCA5 (lebercilin LCA5)
- COX6B2 (cytochrome c oxidase subunit 6B2)
- IPO13 (importin 13)
- ADCYAP1R1 (ADCYAP receptor type I)
- PARP6 (poly(ADP-ribose) polymerase family member 6)
- H3C10 (H3 clustered histone 10)
- PEX11B (peroxisomal biogenesis factor 11 beta)
- KCNK1 (potassium two pore domain channel subfamily K member 1)
- DCC (DCC netrin 1 receptor)
- NEK5 (NIMA related kinase 5)
- ZNF513 (zinc finger protein 513)
- GPHA2 (glycoprotein hormone subunit alpha 2)
- GPC5 (glypican 5)
- FBXL3 (F-box and leucine rich repeat protein 3)
- CDH18 (cadherin 18)
- TMEM150C (transmembrane protein 150C)
- RFX8 (regulatory factor X8)
- STRA6 (signaling receptor and transporter of retinol STRA6)
- SLC35D1 (solute carrier family 35 member D1)
- TSPAN33 (tetraspanin 33)
- PMM1 (phosphomannomutase 1)
- RNF122 (ring finger protein 122)
- CTSA (cathepsin A)
- SGTA (small glutamine rich tetratricopeptide repeat co-chaperone alpha)
- TAPT1 (transmembrane anterior posterior transformation 1)
- KIAA1586 (KIAA1586)
- SLC35A3 (solute carrier family 35 member A3)
- EIF2B2 (eukaryotic translation initiation factor 2B subunit beta)
- RPS23 (ribosomal protein S23)
- VARS2 (valyl-tRNA synthetase 2, mitochondrial)
- TRIQK (triple QxxK/R motif containing)
- TCN2 (transcobalamin 2)
- GASK1A (golgi associated kinase 1A)
- CHCHD4 (coiled-coil-helix-coiled-coil-helix domain containing 4)
- RNF215 (ring finger protein 215)
- CYREN (cell cycle regulator of NHEJ)
- CSNK1E (casein kinase 1 epsilon)
- RTEL1 (regulator of telomere elongation helicase 1)
- REEP2 (receptor accessory protein 2)
- EIF3C (eukaryotic translation initiation factor 3 subunit C)
- ST7 (suppression of tumorigenicity 7)
- PPP1R16A (protein phosphatase 1 regulatory subunit 16A)
- FOXJ2 (forkhead box J2)
- SAYSD1 (SAYSVFN motif domain containing 1)
- TMEM167B (transmembrane protein 167B)
- THBS4 (thrombospondin 4)
- IFT25 (intraflagellar transport 25)
- ANAPC10 (anaphase promoting complex subunit 10)
- TRIML2 (tripartite motif family like 2)
- EXOC3 (exocyst complex component 3)
- SMIM11 (small integral membrane protein 11)
- H1-10 (H1.10 linker histone)
- BLACAT1 (BLACAT1 overlapping LEMD1 locus)
- OIP5 (Opa interacting protein 5)
- FIS1 (fission, mitochondrial 1)
- SPATA6 (spermatogenesis associated 6)
- SYNGAP1 (synaptic Ras GTPase activating protein 1)
- PRPF19 (pre-mRNA processing factor 19)
- TMEM242 (transmembrane protein 242)
- GYS1 (glycogen synthase 1)
- GFM1 (G elongation factor mitochondrial 1)
- KDELR2 (KDEL endoplasmic reticulum protein retention receptor 2)
- CASP3 (caspase 3)
- ZNF347 (zinc finger protein 347)
- C19orf47 (chromosome 19 open reading frame 47)
- HASPIN (histone H3 associated protein kinase)
- C16orf95 (chromosome 16 open reading frame 95)
- ZC3H10 (zinc finger CCCH-type containing 10)
- SH2B2 (SH2B adaptor protein 2)
- PXYLP1 (2-phosphoxylose phosphatase 1)
- SNAPC3 (small nuclear RNA activating complex polypeptide 3)
- MRPS31 (mitochondrial ribosomal protein S31)
- LIN28A (lin-28 RNA binding posttranscriptional regulator A)
- TADA1 (transcriptional adaptor 1)
- CC2D2A (coiled-coil and C2 domain containing 2A)
- SPATA2 (spermatogenesis associated 2)
- IRAK1 (interleukin 1 receptor associated kinase 1)
- HPCAL1 (hippocalcin like 1)
- VPS26B (VPS26 retromer complex component B)
- MAP3K3 (mitogen-activated protein kinase kinase kinase 3)
- CBS (cystathionine beta-synthase)
- PCBD1 (pterin-4 alpha-carbinolamine dehydratase 1)
- NHSL2 (NHS like 2)
- LDLR (low density lipoprotein receptor)
- UCHL1 (ubiquitin C-terminal hydrolase L1)
- HSPB1 (heat shock protein family B (small) member 1)
